# BE-37-IC77_0.1uM

Organism: Homo sapiens
Source: Harmonizome dataset NIBR DRUG-seq U2OS MoA Box Gene Expression Profiles
Set type: drug perturbation
Association: gene-drug perturbation associations by differential expression of gene following drug perturbation
Measurement: gene expression by RNA-seq

Dose=0.1uM, Oleanolic Acid, G-Protein Coupled Bile Acid Receptor 1 Agonists;Protein Tyrosine Phosphatase PTP-1B Inhibitors;LDL Antioxidants;Insulin Secretagogues;Secretory Phospholipase A2 (sPLA2) Inhibitors targeting PLA2G2A, PTPN1, PTPN2, AKR1B10, GPBAR1 (Novartis, 10494)

Increased expression (26):
DHRS2 NONO MYL2 LGALS3BP TMSB10 CALU DGKD RPS16 RPS15A CCT7 APRT NDUFA9 CALM2 UQCRQ THOC6 RUVBL2 FAU EIF3K TAGLN RPS15 FBL NOP53 RPL14 LCE1C CRYAB
SLC6A3

Decreased expression (11):
RPS7, RGL2, JPT1, ANAPC7, RANGAP1, WHR1, POMT2, COPS7B, ORC4, ID1, NME1-NME2

Link: https://pubchem.ncbi.nlm.nih.gov/compound/10494
